# BC-81-LO06_10uM

Organism: Homo sapiens
Source: Harmonizome dataset NIBR DRUG-seq U2OS MoA Box Gene Expression Profiles
Set type: drug perturbation
Association: gene-drug perturbation associations by differential expression of gene following drug perturbation
Measurement: gene expression by RNA-seq

Dose=10uM, 4-(1H-1,2,3-Triazol-1-YL)benzaldehyde (Novartis, 10844943)

Increased expression (67):
- KISS1 (KiSS-1 metastasis suppressor)
- MMP9 (matrix metallopeptidase 9)
- ATP6V0B (ATPase H+ transporting V0 subunit b)
- MT2A (metallothionein 2A)
- HRNR (hornerin)
- TGM2 (transglutaminase 2)
- HMGA1 (high mobility group AT-hook 1)
- TIMP1 (TIMP metallopeptidase inhibitor 1)
- ID3 (inhibitor of DNA binding 3)
- SAA2 (serum amyloid A2)
- CTSS (cathepsin S)
- CXCL8 (C-X-C motif chemokine ligand 8)
- SCG5 (secretogranin V)
- PLAUR (plasminogen activator, urokinase receptor)
- FKBP1A (FKBP prolyl isomerase 1A)
- TM4SF1 (transmembrane 4 L six family member 1)
- CD63 (CD63 molecule)
- SELENOM (selenoprotein M)
- ARPC1B (actin related protein 2/3 complex subunit 1B)
- MMP1 (matrix metallopeptidase 1)
- PSMD2 (proteasome 26S subunit ubiquitin receptor, non-ATPase 2)
- CD59 (CD59 molecule (CD59 blood group))
- AKR1B15 (aldo-keto reductase family 1 member B15)
- RANGAP1 (Ran GTPase activating protein 1)
- IL32 (interleukin 32)
- TRAF1 (TNF receptor associated factor 1)
- SSR3 (signal sequence receptor subunit 3)
- MFSD2B (MFSD2 lysolipid transporter B, sphingolipid)
- SLC25A37 (solute carrier family 25 member 37)
- EFHD2 (EF-hand domain family member D2)
- SDC4 (syndecan 4)
- PTX3 (pentraxin 3)
- CSF2 (colony stimulating factor 2)
- FOXD1 (forkhead box D1)
- CTSB (cathepsin B)
- FAU (FAU ubiquitin like and ribosomal protein S30 fusion)
- TAF4B (TATA-box binding protein associated factor 4b)
- SNU13 (small nuclear ribonucleoprotein 13)
- FXYD5 (FXYD domain containing ion transport regulator 5)
- FN1 (fibronectin 1)
- IL4I1 (interleukin 4 induced 1)
- RPLP2 (ribosomal protein lateral stalk subunit P2)
- TMEM205 (transmembrane protein 205)
- GSTO1 (glutathione S-transferase omega 1)
- ARHGAP22 (Rho GTPase activating protein 22)
- SHC1 (SHC adaptor protein 1)
- RELB (RELB proto-oncogene, NF-kB subunit)
- SPHK1 (sphingosine kinase 1)
- BIRC3 (baculoviral IAP repeat containing 3)
- CHCHD2 (coiled-coil-helix-coiled-coil-helix domain containing 2)
- TNIP1 (TNFAIP3 interacting protein 1)
- ELOVL1 (ELOVL fatty acid elongase 1)
- ROBO4 (roundabout guidance receptor 4)
- LACC1 (laccase domain multifunctional purine nucleosidase 1)
- UPP1 (uridine phosphorylase 1)
- TMEM147 (transmembrane protein 147)
- C3 (complement C3)
- TPSG1 (tryptase gamma 1)
- APRT (adenine phosphoribosyltransferase)
- ARHGAP18 (Rho GTPase activating protein 18)
- OCIAD2 (OCIA domain containing 2)
- KCNMA1 (potassium calcium-activated channel subfamily M alpha 1)
- CIB1 (calcium and integrin binding 1)
- LAMC2 (laminin subunit gamma 2)
- MFAP5 (microfibril associated protein 5)
- ESM1 (endothelial cell specific molecule 1)
- IL24 (interleukin 24)

Decreased expression (101):
- TMSB4X (thymosin beta 4 X-linked)
- TPM1 (tropomyosin 1)
- CRYAB (crystallin alpha B)
- CLPTM1L (CLPTM1 like)
- COL1A1 (collagen type I alpha 1 chain)
- SNAPC1 (small nuclear RNA activating complex polypeptide 1)
- MDK (midkine)
- CRABP2 (cellular retinoic acid binding protein 2)
- S100A10 (S100 calcium binding protein A10)
- KRT17 (keratin 17)
- CPA4 (carboxypeptidase A4)
- CALB2 (calbindin 2)
- EDN2 (endothelin 2)
- PDLIM1 (PDZ and LIM domain 1)
- BMP4 (bone morphogenetic protein 4)
- HSPB1 (heat shock protein family B (small) member 1)
- CLU (clusterin)
- COL16A1 (collagen type XVI alpha 1 chain)
- KRT80 (keratin 80)
- SMIM29 (small integral membrane protein 29)
- TMEM37 (transmembrane protein 37)
- ALOX5 (arachidonate 5-lipoxygenase)
- REXO2 (RNA exonuclease 2)
- AP1M2 (adaptor related protein complex 1 subunit mu 2)
- TNNI3 (troponin I3, cardiac type)
- GADD45B (growth arrest and DNA damage inducible beta)
- RNF187 (ring finger protein 187)
- MAGED1 (MAGE family member D1)
- PCLO (piccolo presynaptic cytomatrix protein)
- TCF7L1 (transcription factor 7 like 1)
- MMP24 (matrix metallopeptidase 24)
- NPPB (natriuretic peptide B)
- ACKR3 (atypical chemokine receptor 3)
- UBL4A (ubiquitin like 4A)
- MARCKSL1 (MARCKS like 1)
- TNNT1 (troponin T1, slow skeletal type)
- DNAJB2 (DnaJ heat shock protein family (Hsp40) member B2)
- CCDC3 (coiled-coil domain containing 3)
- SOX4 (SRY-box transcription factor 4)
- TAGLN (transgelin)
- DIPK1B (divergent protein kinase domain 1B)
- RHOB (ras homolog family member B)
- GSN (gelsolin)
- LOXL4 (lysyl oxidase like 4)
- HOXC13 (homeobox C13)
- TCEAL2 (transcription elongation factor A like 2)
- CCNG2 (cyclin G2)
- FDXR (ferredoxin reductase)
- METRNL (meteorin like, glial cell differentiation regulator)
- LAMA5 (laminin subunit alpha 5)
- MYL9 (myosin light chain 9)
- C5orf46 (chromosome 5 open reading frame 46)
- GNAS (GNAS complex locus)
- SAMD11 (sterile alpha motif domain containing 11)
- SERPINE1 (serpin family E member 1)
- TUFT1 (tuftelin 1)
- SPARC (secreted protein acidic and cysteine rich)
- PMEPA1 (prostate transmembrane protein, androgen induced 1)
- SERPING1 (serpin family G member 1)
- SELENOW (selenoprotein W)
- SSC4D (scavenger receptor cysteine rich family member with 4 domains)
- PDXK (pyridoxal kinase)
- CLDN4 (claudin 4)
- FHL2 (four and a half LIM domains 2)
- PKIB (cAMP-dependent protein kinase inhibitor beta)
- HAPLN1 (hyaluronan and proteoglycan link protein 1)
- RHOBTB3 (Rho related BTB domain containing 3)
- EEF1A2 (eukaryotic translation elongation factor 1 alpha 2)
- TCTA (T cell leukemia translocation altered)
- GSTM4 (glutathione S-transferase mu 4)
- FSTL1 (follistatin like 1)
- ALDH3B1 (aldehyde dehydrogenase 3 family member B1)
- MAB21L4 (mab-21 like 4)
- TINAGL1 (tubulointerstitial nephritis antigen like 1)
- LOC102724023 (glutamine amidotransferase class 1 domain containing 3B)
- JUND (JunD proto-oncogene, AP-1 transcription factor subunit)
- CAVIN1 (caveolae associated protein 1)
- LMCD1 (LIM and cysteine rich domains 1)
- PAFAH1B3 (platelet activating factor acetylhydrolase 1b catalytic subunit 3)
- GATAD1 (GATA zinc finger domain containing 1)
- SDC2 (syndecan 2)
- DKK3 (dickkopf Wnt signaling pathway inhibitor 3)
- FSCN1 (fascin actin-bundling protein 1)
- TK1 (thymidine kinase 1)
- OSBPL10 (oxysterol binding protein like 10)
- IGFBP5 (insulin like growth factor binding protein 5)
- GNAL (G protein subunit alpha L)
- RBM4 (RNA binding motif protein 4)
- GLS2 (glutaminase 2)
- FADS2 (fatty acid desaturase 2)
- CLIC3 (CLIC family member 3)
- STMN1 (stathmin 1)
- C1orf198 (chromosome 1 open reading frame 198)
- PDLIM2 (PDZ and LIM domain 2)
- NME4 (NME/NM23 nucleoside diphosphate kinase 4)
- DHRS2 (dehydrogenase/reductase 2)
- ZXDB (zinc finger X-linked duplicated B)
- FOXS1 (forkhead box S1)
- PTOV1 (PTOV1 extended AT-hook containing adaptor protein)
- HCFC1R1 (host cell factor C1 regulator 1)
- LOXL1 (lysyl oxidase like 1)

Link: https://pubchem.ncbi.nlm.nih.gov/compound/10844943
